Set: LJP006 MCF7 24H-ZSTK-474-3.33
Species: Homo sapiens
Database: Enrichr library LINCS L1000 Chem Pert
Set type: genes differentially expressed after treatment with a drug or compound
Resource: https://clue.io/

Up-regulated or higher (122):
- ACKR3 (atypical chemokine receptor 3)
- AKR1C3 (aldo-keto reductase family 1 member C3)
- AMIGO2 (adhesion molecule with Ig like domain 2)
- APOD (apolipoprotein D)
- ATF3 (activating transcription factor 3)
- ATP9A (ATPase phospholipid transporting 9A)
- BCL6 (BCL6 transcription repressor)
- BNIP3L (BCL2 interacting protein 3 like)
- BTG1 (BTG anti-proliferation factor 1)
- C1RL (complement C1r subcomponent like)
- CALCOCO1 (calcium binding and coiled-coil domain 1)
- CAMK2N1 (calcium/calmodulin dependent protein kinase II inhibitor 1)
- CAMLG (calcium modulating ligand)
- CAST (calpastatin)
- CCNG2 (cyclin G2)
- CD163 (CD163 molecule)
- CD302 (CD302 molecule)
- CD44 (CD44 molecule (IN blood group))
- CD59 (CD59 molecule (CD59 blood group))
- CDK5RAP3 (CDK5 regulatory subunit associated protein 3)
- CRISP3 (cysteine rich secretory protein 3)
- CRTAP (cartilage associated protein)
- CTDSP2 (CTD small phosphatase 2)
- DEPP1 (DEPP autophagy regulator 1)
- DNAJC12 (DnaJ heat shock protein family (Hsp40) member C12)
- DUSP1 (dual specificity phosphatase 1)
- EFNA1 (ephrin A1)
- EIF4A2 (eukaryotic translation initiation factor 4A2)
- EIF4B (eukaryotic translation initiation factor 4B)
- ELF3 (E74 like ETS transcription factor 3)
- ERBB2 (erb-b2 receptor tyrosine kinase 2)
- ERBB3 (erb-b2 receptor tyrosine kinase 3)
- ESR1 (estrogen receptor 1)
- EVL (Enah/Vasp-like)
- FAXDC2 (fatty acid hydroxylase domain containing 2)
- FBN2 (fibrillin 2)
- FEZ1 (fasciculation and elongation protein zeta 1)
- FOS (Fos proto-oncogene, AP-1 transcription factor subunit)
- FOXN3 (forkhead box N3)
- FOXO4 (forkhead box O4)
- FXR1 (FMR1 autosomal homolog 1)
- GABARAPL1 (GABA type A receptor associated protein like 1)
- GADD45A (growth arrest and DNA damage inducible alpha)
- GAS6 (growth arrest specific 6)
- GATA3 (GATA binding protein 3)
- GLUL (glutamate-ammonia ligase)
- GRB7 (growth factor receptor bound protein 7)
- GRN (granulin precursor)
- H1-2 (H1.2 linker histone, cluster member)
- H2AC25 (H2A clustered histone 25)
- H2AC6 (H2A clustered histone 6)
- H2BC5 (H2B clustered histone 5)
- HBP1 (HMG-box transcription factor 1)
- HES1 (hes family bHLH transcription factor 1)
- HMOX1 (heme oxygenase 1)
- HOOK2 (hook microtubule tethering protein 2)
- HSD17B11 (hydroxysteroid 17-beta dehydrogenase 11)
- IER5 (immediate early response 5)
- IGBP1 (immunoglobulin binding protein 1)
- IL1R1 (interleukin 1 receptor type 1)
- INPP4B (inositol polyphosphate-4-phosphatase type II B)
- IRS1 (insulin receptor substrate 1)
- IRS2 (insulin receptor substrate 2)
- ITGB4 (integrin subunit beta 4)
- KIZ (kizuna centrosomal protein)
- KLHL24 (kelch like family member 24)
- KRT19 (keratin 19)
- LAMA3 (laminin subunit alpha 3)
- LDOC1 (LDOC1 regulator of NFKB signaling)
- LETMD1 (LETM1 domain containing 1)
- LXN (latexin)
- MARCHF6 (membrane associated ring-CH-type finger 6)
- MINDY1 (MINDY lysine 48 deubiquitinase 1)
- MMP7 (matrix metallopeptidase 7)
- MTMR11 (myotubularin related protein 11)
- MXI1 (MAX interactor 1, dimerization protein)
- MYC (MYC proto-oncogene, bHLH transcription factor)
- NBEA (neurobeachin)
- NBR1 (NBR1 autophagy cargo receptor)
- NEAT1 (nuclear paraspeckle assembly transcript 1)
- NOP53 (NOP53 ribosome biogenesis factor)
- NRCAM (neuronal cell adhesion molecule)
- NUPR1 (nuclear protein 1, transcriptional regulator)
- OGA (O-GlcNAcase)
- PAN2 (poly(A) specific ribonuclease subunit PAN2)
- PDK4 (pyruvate dehydrogenase kinase 4)
- PERP (p53 apoptosis effector related to PMP22)
- PIK3IP1 (phosphoinositide-3-kinase interacting protein 1)
- PLAU (plasminogen activator, urokinase)
- PLCB4 (phospholipase C beta 4)
- PNMA2 (PNMA family member 2)
- PNRC1 (proline rich nuclear receptor coactivator 1)
- POLR1D (RNA polymerase I and III subunit D)
- RARRES1 (retinoic acid receptor responder 1)
- RB1CC1 (RB1 inducible coiled-coil 1)
- SAT1 (spermidine/spermine N1-acetyltransferase 1)
- SELENOP (selenoprotein P)
- SERPINF1 (serpin family F member 1)
- SH3BGRL (SH3 domain binding glutamate rich protein like)
- SLC38A1 (solute carrier family 38 member 1)
- SLC38A2 (solute carrier family 38 member 2)
- SNHG32 (small nucleolar RNA host gene 32)
- SOX4 (SRY-box transcription factor 4)
- SPATA20 (spermatogenesis associated 20)
- SPSB3 (splA/ryanodine receptor domain and SOCS box containing 3)
- ST6GALNAC2 (ST6 N-acetylgalactosaminide alpha-2,6-sialyltransferase 2)
- SYF2 (SYF2 pre-mRNA splicing factor)
- TBC1D9 (TBC1 domain family member 9)
- TBX3 (T-box transcription factor 3)
- TFPI2 (tissue factor pathway inhibitor 2)
- TGFBI (transforming growth factor beta induced)
- TNFSF10 (TNF superfamily member 10)
- TOMM20 (translocase of outer mitochondrial membrane 20)
- TSC22D3 (TSC22 domain family member 3)
- TXNIP (thioredoxin interacting protein)
- UBE2B (ubiquitin conjugating enzyme E2 B)
- VIM (vimentin)
- VPS51 (VPS51 subunit of GARP complex)
- VTCN1 (V-set domain containing T cell activation inhibitor 1)
- WDR45 (WD repeat domain 45)
- YPEL5 (yippee like 5)
- ZNF91 (zinc finger protein 91)

Down-regulated or lower (61):
- ACOT7 (acyl-CoA thioesterase 7)
- AK1 (adenylate kinase 1)
- ANP32E (acidic nuclear phosphoprotein 32 family member E)
- C1orf116 (chromosome 1 open reading frame 116)
- CCNA2 (cyclin A2)
- CCNE2 (cyclin E2)
- CDC6 (cell division cycle 6)
- COL5A1 (collagen type V alpha 1 chain)
- CSE1L (chromosome segregation 1 like)
- DTL (denticleless E3 ubiquitin protein ligase adapter)
- EBNA1BP2 (EBNA1 binding protein 2)
- EBP (EBP cholestenol delta-isomerase)
- EFEMP1 (EGF-like fibulin extracellular matrix protein 1)
- EIF5 (eukaryotic translation initiation factor 5)
- ENO1 (enolase 1)
- EREG (epiregulin)
- FABP5 (fatty acid binding protein 5)
- FEN1 (flap structure-specific endonuclease 1)
- GALE (UDP-galactose-4-epimerase)
- GINS1 (GINS complex subunit 1)
- GINS2 (GINS complex subunit 2)
- GLRX2 (glutaredoxin 2)
- HAL (histidine ammonia-lyase)
- HOPX (HOP homeobox)
- HSPH1 (heat shock protein family H (Hsp110) member 1)
- IMPA2 (inositol monophosphatase 2)
- LAMP3 (lysosome associated membrane protein 3)
- LAPTM4B (lysosomal protein transmembrane 4 beta)
- LTF (lactotransferrin)
- MALL (mal, T cell differentiation protein like)
- MCAM (melanoma cell adhesion molecule)
- MCM10 (minichromosome maintenance 10 replication initiation factor)
- MRTO4 (MRT4 homolog, ribosome maturation factor)
- MYBL2 (MYB proto-oncogene like 2)
- NME1 (NME/NM23 nucleoside diphosphate kinase 1)
- ODC1 (ornithine decarboxylase 1)
- PAICS (phosphoribosylaminoimidazole carboxylase and phosphoribosylaminoimidazolesuccinocarboxamide synthase)
- PBK (PDZ binding kinase)
- PGC (progastricsin)
- PHGDH (phosphoglycerate dehydrogenase)
- PLAC8 (placenta associated 8)
- PNP (purine nucleoside phosphorylase)
- POLE2 (DNA polymerase epsilon 2, accessory subunit)
- POLR3K (RNA polymerase III subunit K)
- PSMD14 (proteasome 26S subunit, non-ATPase 14)
- PYCR1 (pyrroline-5-carboxylate reductase 1)
- RAB5IF (RAB5 interacting factor)
- RFC2 (replication factor C subunit 2)
- RRM2 (ribonucleotide reductase regulatory subunit M2)
- SKP2 (S-phase kinase associated protein 2)
- SMCO4 (single-pass membrane protein with coiled-coil domains 4)
- SPINK5 (serine peptidase inhibitor Kazal type 5)
- SQLE (squalene epoxidase)
- SRM (spermidine synthase)
- TSPYL5 (TSPY like 5)
- TUBA4A (tubulin alpha 4a)
- TUBB4B (tubulin beta 4B class IVb)
- TUBB6 (tubulin beta 6 class V)
- TUBG1 (tubulin gamma 1)
- TYMS (thymidylate synthetase)
- USP7 (ubiquitin specific peptidase 7)
